# Sunitinib_SW 1088

Organism: Homo sapiens
Source: Harmonizome dataset Tahoe Therapeutics Tahoe 100M Perturbation Atlas
Set type: drug perturbation
Association: gene-drug perturbation associations by differential expression of gene following drug perturbation
Measurement: gene expression by RNA-seq

Sunitinib perturbation in SW 1088 cell line (Tahoe Therapeutics)

Increased expression (100):
- GAPDH (glyceraldehyde-3-phosphate dehydrogenase)
- COL6A3 (collagen type VI alpha 3 chain)
- MT2A (metallothionein 2A)
- HSPA5 (heat shock protein family A (Hsp70) member 5)
- COL1A1 (collagen type I alpha 1 chain)
- COL1A2 (collagen type I alpha 2 chain)
- TMSB10 (thymosin beta 10)
- SPARC (secreted protein acidic and cysteine rich)
- PTMA (prothymosin alpha)
- FTL (ferritin light chain)
- B2M (beta-2-microglobulin)
- HSP90B1 (heat shock protein 90 beta family member 1)
- NAMPT (nicotinamide phosphoribosyltransferase)
- COL3A1 (collagen type III alpha 1 chain)
- ELL2 (elongation factor for RNA polymerase II 2)
- TOP2A (DNA topoisomerase II alpha)
- MT1X (metallothionein 1X)
- HLA-C (major histocompatibility complex, class I, C)
- LGALS1 (galectin 1)
- ARL6IP1 (ARL6 interacting reticulophagy regulator 1)
- ARRDC3 (arrestin domain containing 3)
- PTN (pleiotrophin)
- HNRNPH1 (heterogeneous nuclear ribonucleoprotein H1)
- CAPZA1 (capping actin protein of muscle Z-line subunit alpha 1)
- HMGB2 (high mobility group box 2)
- FAM13A (family with sequence similarity 13 member A)
- HOOK2 (hook microtubule tethering protein 2)
- ANXA2 (annexin A2)
- RAB1A (RAB1A, member RAS oncogene family)
- CYP1B1 (cytochrome P450 family 1 subfamily B member 1)
- NPM1 (nucleophosmin 1)
- DLG1 (discs large MAGUK scaffold protein 1)
- VAPA (VAMP associated protein A)
- SLC2A3 (solute carrier family 2 member 3)
- H3-3B (H3.3 histone B)
- RPS3 (ribosomal protein S3)
- HLA-B (major histocompatibility complex, class I, B)
- PLOD2 (procollagen-lysine,2-oxoglutarate 5-dioxygenase 2)
- GNAS (GNAS complex locus)
- SPTBN1 (spectrin beta, non-erythrocytic 1)
- PABPC1 (poly(A) binding protein cytoplasmic 1)
- KDM3A (lysine demethylase 3A)
- RPS8 (ribosomal protein S8)
- RPS24 (ribosomal protein S24)
- DDX5 (DEAD-box helicase 5)
- EIF1 (eukaryotic translation initiation factor 1)
- TXNRD1 (thioredoxin reductase 1)
- LAMA4 (laminin subunit alpha 4)
- DDIT4 (DNA damage inducible transcript 4)
- NUCKS1 (nuclear casein kinase and cyclin dependent kinase substrate 1)
- S100A6 (S100 calcium binding protein A6)
- PLCB4 (phospholipase C beta 4)
- TPM4 (tropomyosin 4)
- PJA2 (praja ring finger ubiquitin ligase 2)
- RPLP1 (ribosomal protein lateral stalk subunit P1)
- ACTG1 (actin gamma 1)
- S100A9 (S100 calcium binding protein A9)
- PGK1 (phosphoglycerate kinase 1)
- RLF (RLF zinc finger)
- MARCHF6 (membrane associated ring-CH-type finger 6)
- ATP13A3 (ATPase 13A3)
- MMP14 (matrix metallopeptidase 14)
- RPS19 (ribosomal protein S19)
- GOLGA4 (golgin A4)
- SH3BP5 (SH3 domain binding protein 5)
- WSB1 (WD repeat and SOCS box containing 1)
- RPL19 (ribosomal protein L19)
- ZFHX3 (zinc finger homeobox 3)
- SYT1 (synaptotagmin 1)
- CALU (calumenin)
- TNFRSF10B (TNF receptor superfamily member 10b)
- PDIA4 (protein disulfide isomerase family A member 4)
- TPT1 (tumor protein, translationally-controlled 1)
- MXI1 (MAX interactor 1, dimerization protein)
- RPL7 (ribosomal protein L7)
- BTN3A3 (butyrophilin subfamily 3 member A3)
- SLC25A36 (solute carrier family 25 member 36)
- TMED9 (transmembrane p24 trafficking protein 9)
- AP3B1 (adaptor related protein complex 3 subunit beta 1)
- LUC7L3 (LUC7 like 3 pre-mRNA splicing factor)
- CAVIN1 (caveolae associated protein 1)
- R3HDM1 (R3H domain containing 1)
- TPI1 (triosephosphate isomerase 1)
- SDC4 (syndecan 4)
- RPLP0 (ribosomal protein lateral stalk subunit P0)
- TNPO1 (transportin 1)
- SCARB2 (scavenger receptor class B member 2)
- BIRC2 (baculoviral IAP repeat containing 2)
- IGFBP7 (insulin like growth factor binding protein 7)
- ACSL4 (acyl-CoA synthetase long chain family member 4)
- PTP4A2 (protein tyrosine phosphatase 4A2)
- HIF1A (hypoxia inducible factor 1 subunit alpha)
- PSMA7 (proteasome 20S subunit alpha 7)
- CCNI (cyclin I)
- TUBA1B (tubulin alpha 1b)
- LOC102724023 (glutamine amidotransferase class 1 domain containing 3B)
- PLAUR (plasminogen activator, urokinase receptor)
- G3BP1 (G3BP stress granule assembly factor 1)
- GOLGA2 (golgin A2)
- NCOR1 (nuclear receptor corepressor 1)

Decreased expression (100):
IGFBP3, TGFBI, CXCL8, IL6, FN1, F3, TIMP3, VEGFA, HMGA2, ZSWIM6, CDH13, NAV1, MACF1, TNS3, GBE1, PSD3, PRELID2, NRXN3, FNIP1, COL5A1, EGFR, AGAP1, SND1, VCL, SOD2,
KYNU, VEGFC, CD44, ITGA2, AKT3, FNDC3B, MYO1E, ERC2, SEMA5A, RUNX1, LIMS1, DNAH11, PRSS23, PDLIM5, GLS2, FTH1, DPYD, GNB1, INTS6, KAZN, ERRFI1, ZCCHC7, SEC24A, SERPINE2, HIVEP2,
RND3, RERE, AKAP9, TAOK1, FBXL7, SEC31A, BNIP3L, ANKHD1, MAP4K4, ATXN1, GLIS3, SOX5, ITPR1, POTEF, HERC4, KMT2C, LPP, ROBO1, CCDC88A, RBMS1, RABGEF1, GFPT1, ARIH1, ALK, PTPN14,
ANXA5, CADM1, GLG1, LRRFIP1, SRRM2, MED13L, PLOD1, MKLN1, EPAS1, HNRNPA2B1, TNIP1, FLNA, CDK13, SEMA3A, COL7A1, SLC39A14, AFF4, OSBPL8, AFF3, PTK2, DCBLD2, PHLDA1, CCND1, GOLGB1, PTGS2
